# ZNF880

Organism: Homo sapiens
Source: CM4AI KOLF21J CRISPRi Gene Perturbation Atlas, Harmonizome

Up-regulated genes (206):
A4GNT, ADGRG7, ANKFY1, ANKK1, ARHGDIB, ARHGEF40, ARMC12, ATP13A4, ATP6V1C1, AUH, AURKB, AXL, BBS10, BNC1, C11orf42, C20orf204, CA1, CAMP, CAPN8, CARD16, CATSPERZ, CCDC166, CCDC50, CCNT2, CETP,
CLEC2B, COX4I2, CREB3L3, CRTAM, CRYGA, CSAG3, CSF1R, CXorf49C, DDX53, DEPP1, DISP2, DLL4, DLX4, DMTN, DNAJC22, DOK7, DRC1, EBF2, ECHDC3, ELAVL4, ENTHD1, EPB41L5, EVPLL, FAM186B, FAM3D,
FAM78B, FETUB, FKBP11, FOXO3B, GABRB2, GAST, GATA1, GATA5, GBP6, GCSAM, GFY, GNRH2, GP1BA, GP1BB, GPR150, GPRIN3, GRIN2C, GRK1, GRP, HCRT, HES3, HORMAD1, HPR, HPX, HTR4,
HTR6, IFITM10, IFITM5, IL1R1, IL6, ISLR, ITPKA, KHDC1L, KLC4, KLF1, KLK11, KLK3, KRTAP4-1, LCN12, LEF1, LGALS9, LHX5, LIMD2, LIPT1, LITAFD, LMF2, LOC124900192, LPA, LRRC3C, LRRC46,
LRRC70, LRRC71, LRTM2, LYPD5, MAGEA3, MAGEB2, MAMLD1, MGAM2, MISP, MKRN3, MOBP, MOS, MPEG1, MS4A6E, MSX2, MTARC1, MYORG, NRIP3, NTRK1, NXPE1, OOSP1, OR14A16, OR1C1, OR2L3, OR7C1,
OR9Q1, OTOR, PAX9, PCDHA3, PCDHGB1, PGA5, PHGR1, PHLDA2, PITX1, PLA2G5, PLGLB1, PPDPFL, PPP1R2, PRDM8, PRICKLE4, PRSS22, PSPH, PTGS1, PTGS2, PTP4A1, QNG1, RD3, RFPL2, RGPD4, RIIAD1,
RIMBP2, RNF148, RNF39, RPUSD4, S100Z, SBSN, SCPPPQ1, SEPTIN2, SERPINA10, SERPINB13, SHE, SHISA3, SIN3B, SLC15A5, SLC22A8, SLC23A3, SLC34A1, SLC4A11, SLC71A2, SLCO2B1, SLITRK6, SMIM22, SMIM8, SNX17, SNX22,
SPEGNB, SPINK14, SS18L2, SUN3, TAAR1, TAS2R13, TBC1D3B, TBX22, TEKT5, TFEC, TGM4, TGM7, THNSL1, TMCO2, TMEM132D, TMEM140, TMEM191B, TNFSF10, TNMD, TSKS, TTC36, UCMA, UGT2A1, ULBP1, UPK3B,
VAX2, VSIG10L2, ZNF414, ZNF709, ZNF99, ZPLD1
